Cytarabine (hydrochloride)_SW 1088
Homo sapiens, Harmonizome dataset Tahoe Therapeutics Tahoe 100M Perturbation Atlas

Cytarabine (hydrochloride) perturbation in SW 1088 cell line (Tahoe Therapeutics)

Set type: drug perturbation
Association: gene-drug perturbation associations by differential expression of gene following drug perturbation
Measurement: gene expression by RNA-seq

Increased expression (100):
COL6A3, SDC4, MACF1, CD44, MAP4K4, SOD2, P4HA1, MATR3, TRA2A, AKT3, ESYT2, UBA6, KCNMA1, PTGS2, NAMPT, TOP1, TFG, FAM20C, MYH9, SUCO, RIGI, ATP13A3, ITGA5, CADM1, ARRDC3,
MBD5, FNDC3B, PGK1, SEMA5A, SERPINE1, VCAM1, HIVEP2, MYO1E, FRMD6, TRIP12, GLIS3, ELL2, ATXN1, UGCG, PCBP2, HNRNPA1, TNKS, ZC3HAV1, HSP90AB1, OGA, TNIP1, B4GALT5, ARID5B, RPRD1B, TRIO,
SRP54, MARCKS, NEDD4L, SMAD3, ABL1, AVL9, CLINT1, KDM2A, APOL2, GLS2, GBP1, SLC35F5, DCBLD2, AP3B1, HIVEP1, MTREX, KDM6A, CYP51A1, MAP4K5, BTAF1, RSAD2, OSER1, B4GALT1, HYCC1, BIRC3,
CDC73, CTSB, COG5, RAB1A, USP33, NRXN3, ARHGAP24, SPARC, LDHA, TVP23C-CDRT4, ZDHHC20, PPP2CA, TAF1, FERMT2, BCLAF1, PRELID2, LAMC1, NUP205, MED4, CD47, XRCC6, CXXC5, DDX5, LIMS1, UTY

Decreased expression (100):
- TMSB10 (thymosin beta 10)
- VIM (vimentin)
- IGFBP3 (insulin like growth factor binding protein 3)
- HSP90B1 (heat shock protein 90 beta family member 1)
- MT2A (metallothionein 2A)
- FTL (ferritin light chain)
- GAPDH (glyceraldehyde-3-phosphate dehydrogenase)
- F3 (coagulation factor III, tissue factor)
- TGFBI (transforming growth factor beta induced)
- TMEM158 (transmembrane protein 158)
- CXCL8 (C-X-C motif chemokine ligand 8)
- MT1X (metallothionein 1X)
- ERO1A (endoplasmic reticulum oxidoreductase 1 alpha)
- CALD1 (caldesmon 1)
- HSPA5 (heat shock protein family A (Hsp70) member 5)
- PKM (pyruvate kinase M1/2)
- STC1 (stanniocalcin 1)
- ITGA2 (integrin subunit alpha 2)
- ERC2 (ELKS/RAB6-interacting/CAST family member 2)
- PRSS23 (serine protease 23)
- EGFR (epidermal growth factor receptor)
- SERPINE2 (serpin family E member 2)
- TIMP3 (TIMP metallopeptidase inhibitor 3)
- ZMYND8 (zinc finger MYND-type containing 8)
- TMEM165 (transmembrane protein 165)
- MAP1B (microtubule associated protein 1B)
- CAV1 (caveolin 1)
- S100A10 (S100 calcium binding protein A10)
- NDRG1 (N-myc downstream regulated 1)
- WSB1 (WD repeat and SOCS box containing 1)
- MAP4 (microtubule associated protein 4)
- RRBP1 (ribosome binding protein 1)
- FTH1 (ferritin heavy chain 1)
- RAI14 (retinoic acid induced 14)
- CALM1 (calmodulin 1)
- HLA-B (major histocompatibility complex, class I, B)
- INHBA (inhibin subunit beta A)
- CDH13 (cadherin 13)
- COL1A1 (collagen type I alpha 1 chain)
- PSD3 (pleckstrin and Sec7 domain containing 3)
- TIMP2 (TIMP metallopeptidase inhibitor 2)
- KTN1 (kinectin 1)
- EIF1 (eukaryotic translation initiation factor 1)
- FBN1 (fibrillin 1)
- USP34 (ubiquitin specific peptidase 34)
- RAB5A (RAB5A, member RAS oncogene family)
- PTPRF (protein tyrosine phosphatase receptor type F)
- PDLIM5 (PDZ and LIM domain 5)
- RPL34 (ribosomal protein L34)
- ABCA1 (ATP binding cassette subfamily A member 1)
- FN1 (fibronectin 1)
- NAV1 (neuron navigator 1)
- GFPT1 (glutamine--fructose-6-phosphate transaminase 1)
- MORF4L2 (mortality factor 4 like 2)
- ERRFI1 (ERBB receptor feedback inhibitor 1)
- ARPC2 (actin related protein 2/3 complex subunit 2)
- MTDH (metadherin)
- IL6 (interleukin 6)
- TFPI2 (tissue factor pathway inhibitor 2)
- SEMA3A (semaphorin 3A)
- PTPN12 (protein tyrosine phosphatase non-receptor type 12)
- TPT1 (tumor protein, translationally-controlled 1)
- TNS3 (tensin 3)
- MYADM (myeloid associated differentiation marker)
- GNAS (GNAS complex locus)
- FBXO11 (F-box protein 11)
- DLG1 (discs large MAGUK scaffold protein 1)
- ECE1 (endothelin converting enzyme 1)
- LMNA (lamin A/C)
- ATP2B1 (ATPase plasma membrane Ca2+ transporting 1)
- ZBTB38 (zinc finger and BTB domain containing 38)
- JAZF1 (JAZF zinc finger 1)
- ANTXR2 (ANTXR cell adhesion molecule 2)
- HIPK2 (homeodomain interacting protein kinase 2)
- GNB1 (G protein subunit beta 1)
- ACTG1 (actin gamma 1)
- TFPI (tissue factor pathway inhibitor)
- PPDPF (pancreatic progenitor cell differentiation and proliferation factor)
- ANKIB1 (ankyrin repeat and IBR domain containing 1)
- PRRC1 (proline rich coiled-coil 1)
- LARP1 (La ribonucleoprotein 1, translational regulator)
- S100A9 (S100 calcium binding protein A9)
- TOMM7 (translocase of outer mitochondrial membrane 7)
- SCAMP1 (secretory carrier membrane protein 1)
- FUS (FUS DNA/RNA binding protein)
- SH3PXD2B (SH3 and PX domains 2B)
- RAB10 (RAB10, member RAS oncogene family)
- HLA-C (major histocompatibility complex, class I, C)
- TMEM131 (transmembrane protein 131)
- NAP1L4 (nucleosome assembly protein 1 like 4)
- CD63 (CD63 molecule)
- RPS14 (ribosomal protein S14)
- H3-3B (H3.3 histone B)
- STK17A (serine/threonine kinase 17a)
- LOX (lysyl oxidase)
- THY1 (Thy-1 cell surface antigen)
- FLNA (filamin A)
- TAS2R14 (taste 2 receptor member 14)
- ITPR1 (inositol 1,4,5-trisphosphate receptor type 1)
- VPS13C (vacuolar protein sorting 13 homolog C)
